# AD-20-KA75_1uM

Organism: Homo sapiens
Source: Harmonizome dataset NIBR DRUG-seq U2OS MoA Box Gene Expression Profiles
Set type: drug perturbation
Association: gene-drug perturbation associations by differential expression of gene following drug perturbation
Measurement: gene expression by RNA-seq

Dose=1uM, 1H-1,4-Diazepine, hexahydro-1-((5-iodo-1-naphthalenyl)sulfonyl)-, Myosin Light Chain Kinase (MLCK) Inhibitors targeting MYLK, MYLK2, MYLK3, MYLK4 (Novartis, 4216)

Increased expression (10):
- RRP9 (ribosomal RNA processing 9, U3 small nucleolar RNA binding protein)
- MAGED2 (MAGE family member D2)
- MYL2 (myosin light chain 2)
- AGPAT2 (1-acylglycerol-3-phosphate O-acyltransferase 2)
- XKR7 (XK related 7)
- LAS1L (LAS1 like ribosome biogenesis factor)
- RHOC (ras homolog family member C)
- KRT8 (keratin 8)
- SCAND1 (SCAN domain containing 1)
- MVP (major vault protein)

Decreased expression (10):
- NDN (necdin, MAGE family member)
- CALM2 (calmodulin 2)
- YEATS2 (YEATS domain containing 2)
- FNBP4 (formin binding protein 4)
- GNPAT (glyceronephosphate O-acyltransferase)
- PTGES3 (prostaglandin E synthase 3)
- GFPT1 (glutamine--fructose-6-phosphate transaminase 1)
- PFAS (phosphoribosylformylglycinamidine synthase)
- NMT2 (N-myristoyltransferase 2)
- PHC1 (polyhomeotic homolog 1)

Link: https://pubchem.ncbi.nlm.nih.gov/compound/4216
